Organism: Homo sapiens
Source: Harmonizome dataset Tahoe Therapeutics Tahoe 100M Perturbation Atlas
Set type: drug perturbation
Association: gene-drug perturbation associations by differential expression of gene following drug perturbation
Measurement: gene expression by RNA-seq

Increased expression (100):
GAPDH LAMA4 MUC16 EGR1 TGM2 MUC4 KRT19 MT2A RPS6 C3 ITGA3 HMGA1 FTH1 H1-0 LOC102724023 NCEH1 BCAR3 DCBLD2 MAML2 WWC1 RPL28 PPDPF SEPTIN9 VCL OSMR
SLC2A1 MKI67 MYO1E PABPC1 TJP1 LAMA5 FNDC3B AREG RASAL2 EGFR PDLIM5 FN1 IL1RAP RAD51B BCL2L1 SMURF2 LMO7 YBX3 MPRIP LOC112694756 RPL11 ZSWIM6 GBE1 CD59 CASK
SVIL TGFA HLA-A PHLDB2 PPARD ERRFI1 GNPDA1 RPL35A MELTF RPS19 EPS8 RPL13A CLDN4 SGMS2 SHB EFHD2 EFNA5 AFDN RPS8 SHROOM3 SERPINB1 ETV6 SYNE2 TNFRSF21 NCOR2
C6orf132 RPS2 LY6E BNIP3 IFITM3 SLTM RUNX1 DLC1 SIK3 ACTN1 ZMIZ2 MX2 RBMS2 RPL21 RABGEF1 MAL2 FOSB CCNL1 IQCJ-SCHIP1 MACC1 ASAP1 STC2 CAV1 ANKRD12 AKAP9

Decreased expression (100):
- HSP90AB1 (heat shock protein 90 alpha family class B member 1)
- AHNAK (AHNAK nucleoprotein)
- TMSB10 (thymosin beta 10)
- UBC (ubiquitin C)
- KRT17 (keratin 17)
- HSPA5 (heat shock protein family A (Hsp70) member 5)
- CANX (calnexin)
- PTMA (prothymosin alpha)
- RPS27A (ribosomal protein S27a)
- NPM1 (nucleophosmin 1)
- MYO6 (myosin VI)
- CALR (calreticulin)
- PCBP2 (poly(rC) binding protein 2)
- EIF4A2 (eukaryotic translation initiation factor 4A2)
- TMSB4X (thymosin beta 4 X-linked)
- KRT8 (keratin 8)
- KRT7 (keratin 7)
- CALM2 (calmodulin 2)
- OGA (O-GlcNAcase)
- TPM4 (tropomyosin 4)
- KDM3A (lysine demethylase 3A)
- GPRC5A (G protein-coupled receptor class C group 5 member A)
- EEF2 (eukaryotic translation elongation factor 2)
- HSP90B1 (heat shock protein 90 beta family member 1)
- MYL6 (myosin light chain 6)
- EMP1 (epithelial membrane protein 1)
- RPL23 (ribosomal protein L23)
- DNAJC5 (DnaJ heat shock protein family (Hsp40) member C5)
- HLA-E (major histocompatibility complex, class I, E)
- CTNND1 (catenin delta 1)
- CTNNA1 (catenin alpha 1)
- HNRNPUL2 (heterogeneous nuclear ribonucleoprotein U like 2)
- RPS24 (ribosomal protein S24)
- XPO1 (exportin 1)
- THBS1 (thrombospondin 1)
- MATR3 (matrin 3)
- RIOK3 (RIO kinase 3)
- HNRNPU (heterogeneous nuclear ribonucleoprotein U)
- HNRNPA2B1 (heterogeneous nuclear ribonucleoprotein A2/B1)
- ATP1B1 (ATPase Na+/K+ transporting subunit beta 1)
- PKM (pyruvate kinase M1/2)
- TPM3 (tropomyosin 3)
- ITGB1 (integrin subunit beta 1)
- DSG2 (desmoglein 2)
- TAF15 (TATA-box binding protein associated factor 15)
- B2M (beta-2-microglobulin)
- ZFAND3 (zinc finger AN1-type containing 3)
- ARID4B (AT-rich interaction domain 4B)
- FXR1 (FMR1 autosomal homolog 1)
- ZNF148 (zinc finger protein 148)
- DSCAM (DS cell adhesion molecule)
- ZMYM2 (zinc finger MYM-type containing 2)
- EPCAM (epithelial cell adhesion molecule)
- SLC25A36 (solute carrier family 25 member 36)
- DYNC1H1 (dynein cytoplasmic 1 heavy chain 1)
- RBM39 (RNA binding motif protein 39)
- DDX3X (DEAD-box helicase 3 X-linked)
- TAOK1 (TAO kinase 1)
- TXNRD1 (thioredoxin reductase 1)
- PDS5B (PDS5 cohesin associated factor B)
- PAN3 (poly(A) specific ribonuclease subunit PAN3)
- EEF1A1 (eukaryotic translation elongation factor 1 alpha 1)
- FBXL20 (F-box and leucine rich repeat protein 20)
- SMG1 (SMG1 nonsense mediated mRNA decay associated PI3K related kinase)
- APP (amyloid beta precursor protein)
- YWHAZ (tyrosine 3-monooxygenase/tryptophan 5-monooxygenase activation protein zeta)
- CDK12 (cyclin dependent kinase 12)
- RPLP1 (ribosomal protein lateral stalk subunit P1)
- MARCHF6 (membrane associated ring-CH-type finger 6)
- SF3B2 (splicing factor 3b subunit 2)
- ELF3 (E74 like ETS transcription factor 3)
- AKT3 (AKT serine/threonine kinase 3)
- RBM25 (RNA binding motif protein 25)
- SDC4 (syndecan 4)
- ARRDC3 (arrestin domain containing 3)
- TBL1XR1 (TBL1X/Y related 1)
- NAMPT (nicotinamide phosphoribosyltransferase)
- MYH9 (myosin heavy chain 9)
- BIRC3 (baculoviral IAP repeat containing 3)
- RSF1 (remodeling and spacing factor 1)
- AMOTL2 (angiomotin like 2)
- TRPM7 (transient receptor potential cation channel subfamily M member 7)
- PHC3 (polyhomeotic homolog 3)
- TNPO1 (transportin 1)
- RPL4 (ribosomal protein L4)
- ARFGEF2 (ARF guanine nucleotide exchange factor 2)
- SPDYA (speedy/RINGO cell cycle regulator family member A)
- ZC3H11A (zinc finger CCCH-type containing 11A)
- PJA2 (praja ring finger ubiquitin ligase 2)
- PDIA3 (protein disulfide isomerase family A member 3)
- SCD (stearoyl-CoA desaturase)
- SRPK2 (SRSF protein kinase 2)
- FNBP1L (formin binding protein 1 like)
- BIRC6 (baculoviral IAP repeat containing 6)
- PDIA4 (protein disulfide isomerase family A member 4)
- ZNF207 (zinc finger protein 207)
- HNRNPA1 (heterogeneous nuclear ribonucleoprotein A1)
- CLTC (clathrin heavy chain)
- JUN (Jun proto-oncogene, AP-1 transcription factor subunit)
- BBX (BBX high mobility group box domain containing)

Gene list: Esmolol (hydrochloride)_Panc 03.27
Esmolol (hydrochloride) perturbation in Panc 03.27 cell line (Tahoe Therapeutics)
